MGS659 Human vast lat COPD 8wk exercise v control GSE27536
Homo sapiens, Enrichr library SysMyo Muscle Gene Sets

Study: GSE27536
Set type: genes differentially expressed in disease samples or models against controls
Resource: http://sys-myo.rhcloud.com/

Up-regulated or higher (119):
- HEY1 (hes related family bHLH transcription factor with YRPW motif 1)
- ERG (ETS transcription factor ERG)
- PCDH17 (protocadherin 17)
- TCF4 (transcription factor 4)
- PAG1 (phosphoprotein membrane anchor with glycosphingolipid microdomains 1)
- STEAP4 (STEAP4 metalloreductase)
- MS4A6A (membrane spanning 4-domains A6A)
- TUBA1A (tubulin alpha 1a)
- SMOC2 (SPARC related modular calcium binding 2)
- TRA2A (transformer 2 alpha homolog)
- DNM3OS (DNM3 opposite strand/antisense RNA)
- COL5A1 (collagen type V alpha 1 chain)
- ITGA1 (integrin subunit alpha 1)
- LUM (lumican)
- GNG11 (G protein subunit gamma 11)
- CD2AP (CD2 associated protein)
- TSPAN13 (tetraspanin 13)
- ADGRF5 (adhesion G protein-coupled receptor F5)
- SRGN (serglycin)
- NID2 (nidogen 2)
- IFI27 (interferon alpha inducible protein 27)
- A2M (alpha-2-macroglobulin)
- SACM1L (SAC1 like phosphatidylinositide phosphatase)
- ABCA1 (ATP binding cassette subfamily A member 1)
- TM4SF18 (transmembrane 4 L six family member 18)
- B2M (beta-2-microglobulin)
- LOXL2 (lysyl oxidase like 2)
- POGLUT2 (protein O-glucosyltransferase 2)
- IFI16 (interferon gamma inducible protein 16)
- CASP4 (caspase 4)
- ITM2A (integral membrane protein 2A)
- MEOX2 (mesenchyme homeobox 2)
- COL1A2 (collagen type I alpha 2 chain)
- FAM162B (family with sequence similarity 162 member B)
- RASSF3 (Ras association domain family member 3)
- GPNMB (glycoprotein nmb)
- COL4A1 (collagen type IV alpha 1 chain)
- RP11-488L18.10
- GJA1 (gap junction protein alpha 1)
- COL3A1 (collagen type III alpha 1 chain)
- EMCN (endomucin)
- LRRC17 (leucine rich repeat containing 17)
- ARHGDIB (Rho GDP dissociation inhibitor beta)
- KCTD12 (potassium channel tetramerization domain containing 12)
- C1orf54 (chromosome 1 open reading frame 54)
- LY96 (lymphocyte antigen 96)
- GBP1 (guanylate binding protein 1)
- HMCN1 (hemicentin 1)
- LIPA (lipase A, lysosomal acid type)
- FAM111A (FAM111 trypsin like peptidase A)
- SPRED1 (sprouty related EVH1 domain containing 1)
- HCLS1 (hematopoietic cell-specific Lyn substrate 1)
- FAP (fibroblast activation protein alpha)
- ANK2 (ankyrin 2)
- ETS1 (ETS proto-oncogene 1, transcription factor)
- ATP10D (ATPase phospholipid transporting 10D (putative))
- DDX60 (DExD/H-box helicase 60)
- CPA3 (carboxypeptidase A3)
- IGF1 (insulin like growth factor 1)
- TRIL (TLR4 interactor with leucine rich repeats)
- RP11-247L20.4
- TJP1 (tight junction protein 1)
- MARCKS (myristoylated alanine rich protein kinase C substrate)
- KLHL5 (kelch like family member 5)
- EDNRB (endothelin receptor type B)
- CTSO (cathepsin O)
- EEIG2 (EEIG family member 2)
- ARPC5 (actin related protein 2/3 complex subunit 5)
- DERA (deoxyribose-phosphate aldolase)
- GIMAP4 (GTPase, IMAP family member 4)
- COL15A1 (collagen type XV alpha 1 chain)
- MYO1E (myosin IE)
- KIT (KIT proto-oncogene, receptor tyrosine kinase)
- LYN (LYN proto-oncogene, Src family tyrosine kinase)
- ANKRD29 (ankyrin repeat domain 29)
- HECW2 (HECT, C2 and WW domain containing E3 ubiquitin protein ligase 2)
- MCTP1 (multiple C2 and transmembrane domain containing 1)
- GUCY1A2 (guanylate cyclase 1 soluble subunit alpha 2)
- ADCY7 (adenylate cyclase 7)
- THBS4 (thrombospondin 4)
- PRCP (prolylcarboxypeptidase)
- IL3RA (interleukin 3 receptor subunit alpha)
- COL5A2 (collagen type V alpha 2 chain)
- PPIB (peptidylprolyl isomerase B)
- NGFR (nerve growth factor receptor)
- C2CD5 (C2 calcium dependent domain containing 5)
- EDEM3 (ER degradation enhancing alpha-mannosidase like protein 3)
- LAMC1 (laminin subunit gamma 1)
- NMI (N-myc and STAT interactor)
- COL1A1 (collagen type I alpha 1 chain)
- RIN2 (Ras and Rab interactor 2)
- PLS3 (plastin 3)
- INTS6L (integrator complex subunit 6 like)
- NID1 (nidogen 1)
- LAMB1 (laminin subunit beta 1)
- ASPN (asporin)
- MT-ND6 (mitochondrially encoded NADH dehydrogenase 6)
- TBC1D9 (TBC1 domain family member 9)
- CTHRC1 (collagen triple helix repeat containing 1)
- PTPRB (protein tyrosine phosphatase receptor type B)
- RASSF2 (Ras association domain family member 2)
- TRIM22 (tripartite motif containing 22)
- EPB41L2 (erythrocyte membrane protein band 4.1 like 2)
- CASP1 (caspase 1)
- FYN (FYN proto-oncogene, Src family tyrosine kinase)
- SPARCL1 (SPARC like 1)
- ITGA6 (integrin subunit alpha 6)
- CRYBG3 (crystallin beta-gamma domain containing 3)
- SPARC (secreted protein acidic and cysteine rich)
- PODXL (podocalyxin like)
- PCAT19 (prostate cancer associated transcript 19)
- MXRA5 (matrix remodeling associated 5)
- PXDN (peroxidasin)
- CD93 (CD93 molecule)
- KITLG (KIT ligand)
- ELK3 (ETS transcription factor ELK3)
- MYO1B (myosin IB)
- MYCT1 (MYC target 1)
- COL6A3 (collagen type VI alpha 3 chain)
